PRPF4B knockdown 96h HT29
Homo sapiens, Enrichr library L1000 Kinase and GPCR Perturbations

Set type: genes differentially expressed after knockdown, knockout, mutation or overexpression of the named gene
Resource: https://clue.io/

Up-regulated or higher (300):
ABHD2 ABRAXAS2 ADCY9 ADGRF1 AGO4 AKAP1 ALMS1 ANKRD13C-DT ANKRD55 ANO3 AOPEP AP5Z1 ARHGAP26 ARHGEF10 ARID3A ARSB ASIC3 AURKA B4GALT2 BAIAP2 BATF3 BAZ2B BRAP BRD1 BTBD18
C14ORF56 C6orf47 CACNB2 CADM4 CALCR CASKIN2 CCDC92 CDK13 CEBPA CEMIP2 CEP104 CEP164 CEP290 CHD1 CHD2 CHIA CHMP7 CLCN6 CLEC4M CMKLR2 CRACDL CRELD2 CRY2 CSTF1 CT55
CUL2 CUX1 CYLD CYP2R1 DCAF1 DDX10 DDX28 DDX43 DDX52 DFFB DIAPH1 DIAPH2-AS1 DNM1 DOCK3 DPH2 DUSP9 ECD ECSIT EDA EIF2AK1 EIF4B ELK4 ELP1 ENOX1 EP300
ERBB4 ERICH1 ESRRA ETV3 EXTL3 F2RL3 FAM106A FAM120C FAM204A FASTKD2 FBXO22 FGFR2 FOSL2 FSCN2 GABPB1 GLE1 GOLGA1 GPR6 GPR75 GRIK4 H1-6 H2BC11 HBEGF HEATR6 HERC3
HIC2 HNRNPD HNRNPDL HNRNPH1 HOXD9 HRH4 HSF2 HYDIN IGF1R IL12A IL21 INPP1 INSL6 INTS9 IQCH IQSEC3 ITGB3 ITSN1 ITSN2 JMJD6 KCNIP2 KCNJ4 KDM3B KDM4A KDM5A
KIF2C KLHL18 KLHL25 KLHL29 KLHL9 KPNA5 KPNA6 KRT37 KRTAP1-3 LATS1 LILRA1 LOC257152 LOC646934 LOC647070 LPAR4 LPP LRP5L LRPAP1 LY9 LYVE1 MAGEA11 MAL MAN1A2 MANF MAP3K3
MAP3K4 MCF2 MDC1 METTL2B MMP27 MMUT MON2 MROH9 MRTFA MTF2 MTMR10 MYO7A MYO7B NCOA3 NFKB2 NFRKB NLRP3 NLRX1 NOL9 NOX3 NPC1 NPHP1 NPVF NR2C1 NRF1
NSD3 NUBP1 NUP50 NUP85 OSBPL2 OTUD4 PACSIN3 PAK4 PAK6 PCDHB1 PDE2A PDIA5 PGS1 PHYHIP PI4K2A PLAC1 PLLP POU6F1 PPP2R1B PRKAA2 PRKAG2 PROS1 PROZ PSG9 PTMA
PTPN2 PUM1 PVT1 RAB11FIP2 RAB11FIP3 RAB31 RAP1GAP RBM26 RESF1 RNASEH1 RNF40 RNF8 RPIA RPLP1 RPS10 RPS12 RRN3 SAP130 SART3 SCN11A SEMA6B SENP6 SEPTIN6 SETD2 SETD4
SFPQ SH3GL3 SIK2 SLC25A4 SLC35B1 SLC9A8 SLCO5A1 SLIT3 SMARCA4 SMG6 SMIM14 SMNDC1 SNTB2 SNX24 SNX6 SOCS3 SOCS7 SOHLH2 SOX3 SOX30 SP4 SRD5A3 SRSF1 SRSF11 STAB2
STRN SVEP1 SYNJ1 TAF4 TATDN2 TBL1X TECTA TFE3 TIAM1 TIAM2 TK2 TLL2 TMEM209 TMUB2 TNFRSF10C TNKS TNS2 TNXB TRPC3 TRPC5 TSC22D2 TSGA10 UBAP2L ULK4 UNC5C
UST UTP20 VEZF1 WIPF2 YLPM1 YTHDC1 ZBED4 ZBTB14 ZBTB40 ZC3H7B ZCCHC14 ZCCHC24 ZHX3 ZKSCAN5 ZKSCAN8 ZMAT4 ZNF177 ZNF202 ZNF254 ZNF287 ZNF318 ZNF638 ZNF639 ZNF696 ZZEF1

Down-regulated or lower (300):
ABCB11, ABCD2, ABI2, ACKR2, ADAMTS7, ADRA1A, ADRA1D, AKAP5, AKR1C4, AMELY, ANKRD53, ANP32CP, ANXA2P3, ARSD, ASMT, ATG10, ATP2B3, ATP6V0A2, AVPR2, AZGP1P1, BPNT1, C3orf36, CA5A, CASP3, CCDC57,
CCKAR, CCZ1, CD320, CD58, CDC45, CDK3, CDKL5, CEACAM3, CHRNA10, CHRNA4, CLDN14, CMKLR1, CNGB3, COL19A1, CPN2, CRHR2, CRISP1, CROCCP3, CRYBA4, CRYGA, CRYGC, CSNK1G1, CTAGE11P, CYLC1, CYP2B6,
CYP4A11, DCLK2, DDR1-DT, DEFB126, DELEC1, DENND6B, DGKE, DNAH2, DOK1, DRD3, DUSP21, EDDM3A, EFNB1, EHMT1, EIF2AK2, ELAC1, ELOA2, ELP6, EPO, ERCC1, ESRRB, EXOC7, FAM124B, FBXL8, FBXO24,
FCGR1A, FETUB, FGF5, FGF8, FLJ11292, FNDC8, FOXC2, FOXL1, FOXP3, FRMD1, GABRR2, GART, GAS8-AS1, GFER, GFRA3, GJA8, GJB4, GLP1R, GLRA1, GNAS, GNAT2, GNPDA1, GPR45, GPR50, GPX5,
GRID2, GRIP1, GSN-AS1, GTF2H1, GYS2, H2AP, H3-4, H3C1, H4C6, HAO1, HCRTR1, HEXA-AS1, HEYL, HFE, HLA-DOA, HOXB8, HRG, IBA57, ID2B, IDUA, IFNA17, IFNA6, IGHG1, IGLV6-57, IL18BP,
INE1, IRGC, ITFG2, JAK3, KCNC3, KCNH1, KCNQ1DN, KCNV2, KIAA0509, KIF25, KIF25-AS1, KIR2DS1, KLHL1, KRTAP5-9, LMTK2, LOC100093698, LOC100130331, LOC100130741, LOC100131298, LOC100507164, LOC57399, LPA, LPAL2, LRIT1, LUZP2,
LYZL6, LZTS1, MAGEB4, MAP2K5, MAP3K7, MASP1, MBL1P, MIA2, MKRN7P, MLNR, MOGAT2, MRM1, MRPS16, MTMR8, MUSK, NCR1, NCR2, NIT1, NOS1, NR2E3, OAZ3, OCM2, OMP, ONECUT1, OPRL1,
OR1F2P, OR2F1, OR2H2, OR2J3, OR7C1, OR7E87P, ORC3, OTUD7B, P2RX2, P2RX6, P2RY4, PARVA, PAX3, PAX7, PBOV1, PCDH11X, PCDHA2, PCDHGB6, PCK2, PGK2, PHAF1, PITX3, PKD1L1-AS1, PLA2G2E, PLA2G2F,
PLEKHH3, PNMA3, POLR2I, POM121L2, PON1, POU6F2, PPP1R2C, PPP1R37, PPP2R5A, PREX2, PROC, PSMA5, PYGO1, RAI1, RBMXL2, RDH8, RECQL5, RHEB, RHO, RPE65, RPL34, RPL36A, RPL7, RPS23, RPS3A,
RPS6KA1, RS1, RUNX2, SARDH, SCN2B, SCTR, SEC14L3, SGK2, SHBG, SLC12A4, SLC15A1, SLC19A4P, SLC1A7, SLC25A40, SLC38A4, SLC49A3, SLC6A7, SLC75A1, SLC8A1, SLC9A3, SNX13, SOX14, SP3P, SPACA1, SPATA31C2,
SPRR2C, SSTR1, SSTR4, SUZ12, SYCE1L, TACR1, TAF6L, TAF7L, TARBP2, TAS2R13, TAS2R3, TAS2R7, TAS2R8, TBX10, TBX6, TCP10L, TEX13A, TEX13B, TFDP3, THPO, TIMELESS, TMC7, TNNI3K, TNP2, TOLLIP,
TONSL, TOP2A, TPT1, TRIM10, TRIM46, TRMT2A, TRPM6, TSSK1B, TTC22, TTPA, TTTY2, TUB, TUBGCP2, UCP1, UCP3, USP27X, VIPR2, VN1R1, VPS53, WNT1, ZBTB7C, ZMYM6, ZNF280B, ZNF335, ZNF362
